BRD-A23683907_-666_MCF7_6.0_h_10.0_um
Homo sapiens, Harmonizome dataset LINCS L1000 CMAP Signatures of Differentially Expressed Genes for Small Molecules

Set type: small molecule perturbation
Association: gene-small molecule associations by differential expression of gene following small molecule perturbation
Measurement: gene expression by L1000 assay

Increased expression (9):
TLR4, SDC2, DSP, 1060P11.3, IL13RA2, PELI1, RGS4, THBD, MAFB

Decreased expression (7):
- CD44 (CD44 molecule (IN blood group))
- CEACAM5 (CEA cell adhesion molecule 5)
- DTX4 (deltex E3 ubiquitin ligase 4)
- GALNT12 (polypeptide N-acetylgalactosaminyltransferase 12)
- MLLT11 (MLLT11 transcription factor 7 cofactor)
- PRG2 (proteoglycan 2, pro eosinophil major basic protein)
- ZBTB35 (zinc finger and BTB domain containing 35)
